Set: CPC006 A549 6H-4-demethoxydaunorubicin hydrochloride (65)-0.08
Species: Homo sapiens
Database: Enrichr library LINCS L1000 Chem Pert
Set type: genes differentially expressed after treatment with a drug or compound
Resource: https://clue.io/

Up-regulated or higher (112):
ATP2B2, THAP12, ARFRP1, CARD8, MYO1F, ZWINT, CREB3L1, ARPC2, UBQLN2, ARL4A, ARID5B, L1CAM, ERAP1, GNRHR, ZXDC, KIRREL1, TMT1A, AUP1, DNAI2, AFM, ENTPD4, CDH8, GRTP1, OAT, SYK,
FBLN1, DGCR6L, GDF10, CCND2, APOOL, ZWILCH, CNPPD1, HRC, DDB2, ENC1, CALU, ST6GAL1, CCDC177, UBE2C, ATG9A, PICALM, FAM163A, CSF2, ABCC3, NUP214, ALDH1L1, PRCP, ICMT, APOE, CDK18,
SND1-IT1, ATP11B, NOP14-AS1, CEP83, STAT3, ELAVL2, C11orf71, RBMX, ARSD, EPS8L1, GRM1, LOXL1, ZXDB, LIG3, HTR3A, DYRK2, FBXO24, HYMAI, ITGB3BP, CDC40, P4HTM, OPRM1, DUSP7, DDIT4, GNL3L,
ELOVL6, SLC26A1, PKP3, LCN2, ITSN1, AP2S1, CTDSP2, KCNK7, AZGP1P1, CDC6, TGFBR2, CAPZA2, IFNA2, HSPA13, GAA, AHR, LAMB4, ADAP2, HDGFL3, HEBP1, CCDC59, AP1M2, ASB4, ACSF2, GABRB3,
TCERG1, STOML2, PAIP1, CNOT4, RSU1, ITGA10, CCHCR1, CTDSPL, NOS3, STXBP1, NR1H2, AMHR2

Down-regulated or lower (102):
- AGXT (alanine--glyoxylate aminotransferase)
- AJAP1 (adherens junctions associated protein 1)
- AKIRIN2-AS1
- ALPG (alkaline phosphatase, germ cell)
- AMOT (angiomotin)
- ANKRD27 (ankyrin repeat domain 27)
- ANKRD36BP2 (ankyrin repeat domain 36B pseudogene 2)
- AP3S2 (adaptor related protein complex 3 subunit sigma 2)
- APAF1 (apoptotic peptidase activating factor 1)
- APOBEC3C (apolipoprotein B mRNA editing enzyme catalytic subunit 3C)
- APPBP2 (amyloid beta precursor protein binding protein 2)
- ARHGDIB (Rho GDP dissociation inhibitor beta)
- ARHGEF40 (Rho guanine nucleotide exchange factor 40)
- ARMC8 (armadillo repeat containing 8)
- ASB1 (ankyrin repeat and SOCS box containing 1)
- ASB8 (ankyrin repeat and SOCS box containing 8)
- ATP2B1 (ATPase plasma membrane Ca2+ transporting 1)
- ATP5MJ (ATP synthase membrane subunit j)
- AURKB (aurora kinase B)
- BCAT2 (branched chain amino acid transaminase 2)
- BCL2L10 (BCL2 like 10)
- BMAL1 (basic helix-loop-helix ARNT like 1)
- BTN3A1 (butyrophilin subfamily 3 member A1)
- C2CD2 (C2 calcium dependent domain containing 2)
- CACNB2 (calcium voltage-gated channel auxiliary subunit beta 2)
- CAMKK2 (calcium/calmodulin dependent protein kinase kinase 2)
- CASP10 (caspase 10)
- CD47 (CD47 molecule)
- CD6 (CD6 molecule)
- CD84 (CD84 molecule)
- CD86 (CD86 molecule)
- CDH18 (cadherin 18)
- CDKL5 (cyclin dependent kinase like 5)
- CENPE (centromere protein E)
- CGREF1 (cell growth regulator with EF-hand domain 1)
- CHRNG (cholinergic receptor nicotinic gamma subunit)
- CIC (capicua transcriptional repressor)
- CLCC1 (chloride channel CLIC like 1)
- CLDN9 (claudin 9)
- CNIH1 (cornichon family member 1)
- CNTLN (centlein)
- COA1 (cytochrome c oxidase assembly factor 1)
- COL4A6 (collagen type IV alpha 6 chain)
- COL5A1 (collagen type V alpha 1 chain)
- CTRB2 (chymotrypsinogen B2)
- DAXX (death domain associated protein)
- DDR2 (discoidin domain receptor tyrosine kinase 2)
- DEGS1 (delta 4-desaturase, sphingolipid 1)
- DENR (density regulated re-initiation and release factor)
- DGCR5 (DiGeorge syndrome critical region gene 5)
- DKK3 (dickkopf Wnt signaling pathway inhibitor 3)
- DUT (deoxyuridine triphosphatase)
- EGFR (epidermal growth factor receptor)
- EIF4G1 (eukaryotic translation initiation factor 4 gamma 1)
- ELMO1 (engulfment and cell motility 1)
- ENOPH1 (enolase-phosphatase 1)
- ERAP1 (endoplasmic reticulum aminopeptidase 1)
- FGFR2 (fibroblast growth factor receptor 2)
- FMO2 (flavin containing dimethylaniline monoxygenase 2)
- FRAT1 (FRAT regulator of Wnt signaling pathway 1)
- FRAT2 (FRAT regulator of Wnt signaling pathway 2)
- FUBP1 (far upstream element binding protein 1)
- GFI1B (growth factor independent 1B transcriptional repressor)
- GK (glycerol kinase)
- GOLGB1 (golgin B1)
- GPATCH3 (G-patch domain containing 3)
- GPR25 (G protein-coupled receptor 25)
- GPX1 (glutathione peroxidase 1)
- GSTA1 (glutathione S-transferase alpha 1)
- GTF2A1 (general transcription factor IIA subunit 1)
- GUCA2B (guanylate cyclase activator 2B)
- H2AC8 (H2A clustered histone 8)
- H2AZ2 (H2A.Z variant histone 2)
- HESX1 (HESX homeobox 1)
- HROB (homologous recombination factor with OB-fold)
- IDH2 (isocitrate dehydrogenase (NADP(+)) 2)
- IKZF1 (IKAROS family zinc finger 1)
- IL17RC (interleukin 17 receptor C)
- IL27RA (interleukin 27 receptor subunit alpha)
- IPO7 (importin 7)
- ITGB5 (integrin subunit beta 5)
- ITPR1 (inositol 1,4,5-trisphosphate receptor type 1)
- KCNQ2 (potassium voltage-gated channel subfamily Q member 2)
- LDOC1 (LDOC1 regulator of NFKB signaling)
- MTCL1 (microtubule crosslinking factor 1)
- MYL9 (myosin light chain 9)
- NENF (neudesin neurotrophic factor)
- NGRN (neugrin, neurite outgrowth associated)
- NIPSNAP1 (nipsnap homolog 1)
- NPRL2 (NPR2 like, GATOR1 complex subunit)
- OXCT1 (3-oxoacid CoA-transferase 1)
- PPWD1 (peptidylprolyl isomerase domain and WD repeat containing 1)
- PRUNE1 (prune exopolyphosphatase 1)
- PSME2 (proteasome activator subunit 2)
- RPN1 (ribophorin I)
- SMNDC1 (survival motor neuron domain containing 1)
- STAT5B (signal transducer and activator of transcription 5B)
- STX4 (syntaxin 4)
- TCF3 (transcription factor 3)
- TFDP1 (transcription factor Dp-1)
- TMCO1 (transmembrane and coiled-coil domains 1)
- XK (X-linked Kx blood group antigen, Kell and VPS13A binding protein)
